7d NFT
Rattus norvegicus, Enrichr library TG GATES 2020

Set type: genes differentially expressed in rat or human cells and tissues after a compound
Resource: https://toxico.nibiohn.go.jp/english/

Genes (33):
- Fam91a1 (family with sequence similarity 91, member A1)
- G0s2 (G0/G1switch 2)
- Frat2 (FRAT regulator of WNT signaling pathway 2)
- Deptor (DEP domain containing MTOR-interacting protein)
- Ddit4 (DNA-damage-inducible transcript 4)
- LOC100910237 (uncharacterized LOC100910237)
- Traf6 (TNF receptor associated factor 6)
- Zkscan1 (zinc finger with KRAB and SCAN domains 1)
- Msmo1 (methylsterol monooxygenase 1)
- Pxmp4 (peroxisomal membrane protein 4)
- Ugt2b34l1 (UDP glucuronosyltransferase 2 family, polypeptide B34 like 1)
- Csad (cysteine sulfinic acid decarboxylase)
- Nim1k (NIM1 serine/threonine protein kinase)
- Slc16a6 (solute carrier family 16, member 6)
- Dynlt3 (dynein light chain Tctex-type 3)
- Sephs2 (selenophosphate synthetase 2)
- Jund (JunD proto-oncogene, AP-1 transcription factor subunit)
- Cav2 (caveolin 2)
- Grem2 (gremlin 2, DAN family BMP antagonist)
- Tram1 (translocation associated membrane protein 1)
- Cyp51 (cytochrome P450, family 51)
- Dusp6 (dual specificity phosphatase 6)
- Ccdc137 (coiled-coil domain containing 137)
- Itgae (integrin subunit alpha E)
- Kctd6 (potassium channel tetramerization domain containing 6)
- Gsta3 (glutathione S-transferase alpha 3)
- Atxn3 (ataxin 3)
- Lilra5 (leukocyte immunoglobulin like receptor A5)
- Tstd1 (thiosulfate sulfurtransferase like domain containing 1)
- Slc26a8 (solute carrier family 26 member 8)
- Myc (MYC proto-oncogene, bHLH transcription factor)
- Ephx2 (epoxide hydrolase 2)
- Hectd1 (HECT domain E3 ubiquitin protein ligase 1)
